# SREBF2

Organism: Homo sapiens
Source: Harmonizome dataset LINCS L1000 CMAP CRISPR Knockout Consensus Signatures
Set type: gene perturbation
Association: gene-gene associations by differential expression of gene A following perturbation of gene B
Measurement: gene expression by L1000 assay

sterol regulatory element binding transcription factor 2. This gene encodes a member of the a ubiquitously expressed transcription factor that controls cholesterol homeostasis by regulating transcription of sterol-regulated genes. The encoded protein contains a basic helix-loop-helix-leucine zipper (bHLH-Zip) domain and binds the sterol regulatory element 1 motif. Alternate splicing results in multiple transcript variants. [provided by RefSeq, Jul 2013] (NCBI Entrez Gene Database, 6721)

Increased expression (249):
HSPB1, MBOAT7, GNAS, GABRP, SERPINA1, CA12, SIK1, KRT15, HERPUD1, GPRC5A, TFPI2, E2F2, CHAC1, SLC6A14, SERPINB2, DHRS2, HSPA1A, VEGFA, MYOF, FN1, SIRT3, STC2, MYBPC1, PITX3, CD9,
RELB, SLC14A1, PNMA2, NRCAM, ABCA1, ZFAND5, HTRA1, ALDH3B1, RRS1, RGS4, GALNT2, UPK1B, PLBD1, KRT5, PPP1R15A, TGM2, EMX2, ANXA1, FOLR1, ECM1, KRT14, IGSF1, CAPN3, DDX21, PDHX,
SCPEP1, KDM5A, KRT7, WARS1, OXTR, TNNT1, KRT17, DLK1, SPRR3, IKBKE, DKK1, TCTA, PRSS21, CTSB, PADI2, IFRD1, PLCB1, JUNB, UPF2, TNNC1, GALNT1, MAGEA3, PKM, PDE8B, SLPI,
P3H2, TNS3, FHOD3, TGFBR2, LBH, HACD1, RHOBTB3, ZNF395, LARP4B, PPM1H, DDIT3, TARBP1, NCOA3, MB, ID3, AKR1C2, RFTN1, PPP1R3C, FXYD3, MET, PLEKHA5, HK2, LTF, FABP7, TACSTD2,
PRAME, TRIM44, CNOT4, DEPP1, TPM4, KLF9, ABCG1, AKT3, TRIM29, PFKP, CDKN1A, MBD2, EYA2, SRC, LAMC1, SLC2A3, EFEMP1, CDH1, CCNA1, TM4SF1, ZBED2, STAM, INPP4B, COL6A3, KRT6A,
WNK1, PFN2, KRT13, ADAM10, LMO3, ASCL1, ST6GALNAC2, TRIM22, LTBP1, PSG5, GBP2, S100P, HK1, CPM, YME1L1, CEMIP, PRKCI, CRH, SLC39A4, GNG4, ITGA3, CDC123, SH3TC1, ZNF185, SCN3A,
SLN, PARD3, MYL6B, SLC18A1, MLLT3, MAST4, CRCT1, CDH18, PLCB4, OSBPL9, FTH1, ITPKC, DCT, KRT23, DYNLL1, KCNN4, PCSK2, MMP7, SCEL, ZBTB38, LIMS1, RALBP1, CAPRIN2, NEFH, PEG10,
MAFF, COCH, BHMT, SERPINH1, ATP2C1, NPC2, KCNJ15, CYP4B1, OGFRL1, MKNK2, MYO7A, CALB1, ELF5, PRKCA, IL1B, SERPINA3, PGBD5, RRAS, CTSH, LTA4H, ALOX15B, SYNGR3, RABGAP1, EPX, GDI2,
CKM, IGFBP6, PLD3, NOX1, LGR5, CD59, EIF5, LGALS3, PKP1, CHMP4A, CYP24A1, GRIA2, MAP1A, C1S, C3, TBX2, PORCN, PTPRK, CTSE, SLC16A4, RAP2A, F3, SCGB2A1, SCNN1A, TRIM24,
ZNF580, TRIP6, LRRC17, PSG4, MIR22HG, FNDC3B, DNAJA1, ANGPT1, CNTNAP1, IGFBP5, BTF3P11, YWHAZ, CDA, RCBTB2, TCEAL4, CNN3, GJA1, PGGHG, CYB561, S100A11, CCT8, NEBL, FSTL3, CKAP4

Decreased expression (250):
CA2, GREM1, HOXC6, ADO, PROM1, CXCL14, LSM5, HBB, RNASE1, IGFBP2, CXCL12, BMP4, MFAP5, ARHGAP29, LGALS13, CPVL, SLC1A1, PRDX2, TMSB15A, FABP4, COL10A1, LYZ, MMP3, AMDHD2, DEGS1,
TOX3, CD99, TNC, CCL8, RAPGEF5, CFD, EIF5A, PDLIM3, SPARCL1, F2RL1, CCL19, HMGCS1, PLA2G2A, EEF1A2, ZBTB18, SPON1, DPT, PDGFRL, ASPN, ALDOB, REEP1, GAS1, SLC4A4, PLN, PDGFRA,
STK10, CPE, GUSBP3, CCL13, CCL21, GOLM1, COL14A1, UGT2B15, FCGBP, SEMA6A, CRIP1, COL6A2, ETS2, CILP, FGF13, CD36, CLEC2B, FXYD6, KLRB1, MYO1D, RAMP1, CFH, CRIP2, C7, HOXA10,
HAT1, IRF7, PTGER3, GPR183, CDCA4, CHN2, AKR1B10, NRN1, LGALS4, NELL2, CASP2, ADH1B, CLU, LPCAT1, CLGN, SLC44A4, BCHE, LTBP2, NFKB2, GNG12, RARRES2, PCK1, SPON2, SLC25A1, MEOX1,
MYL9, LRCH4, GCNT3, TMEM204, CADPS2, EPPK1, AZGP1, RAB25, GPM6A, REG3A, MTUS1, CDH5, CKS1B, SDC2, HADHA, TAGLN, PIP, MAFB, HEPH, FBLN2, GAL, ASPH, S100A4, NLGN4X, PHF20,
DCK, PRKACB, GSTM3, MMP15, SEPTIN10, LTB, ELP5, PDE2A, IQGAP2, PALLD, RAB38, CTBP1, TFF3, REG1A, MAP7, COMP, DUSP5, CTBP2, CCNB1, ALDH1A3, RAP1GAP2, CD320, CDHR5, PTGER4, NPM3,
SKAP2, STK17A, TSPAN13, ACKR1, UGT2B28, COX7A1, PLSCR4, HLA-DPA1, FGFR2, NDUFB4, ADH1C, RNF144A, DCXR, MS4A4A, CXCL6, PDLIM2, SLC12A2, CD302, SFRP1, ZNF652, POGLUT2, HOXB6, CCZ1B, CARHSP1, LINC00623,
EFNA4, SCAND1, FRZB, SNCA, SC5D, MMP1, HSD17B6, HERC5, ISG15, SHMT1, CALD1, REG1B, ECI2, NXN, KCNE4, CCL11, MGP, INSR, CDKN1C, C1orf115, GAMT, TMEM255A, TENT5C, C1QTNF3, SDC1,
TFAP2C, NR3C2, NUDT9, SLC6A8, KRT20, PXMP2, ZFPM2, ETNK1, NPTX2, SCUBE2, CEP43, IMPA2, THAP7, CLEC3B, TMX1, CPOX, PRPF4, AKR7A3, DUSP6, PLEKHF2, TWIST1, RASGRP2, EVA1B, EMILIN1, EMP3,
LAMP5, CISH, SLC75A1, MAB21L2, FBLN5, HS3ST1, MCAM, NUDT1, BPHL, CSTF2T, DPYSL3, KLHL23, DEK, CD209, CYFIP2, CXADR, DACT1, SMTN, ITM2C, CYTIP, NUP43, CYBRD1, CLCA1, DAXX, NMU

Link: https://ncbi.nlm.nih.gov/gene/6721
